# myosmine-2199

Organism: Homo sapiens
Source: Harmonizome dataset CMAP Signatures of Differentially Expressed Genes for Small Molecules
Set type: small molecule perturbation
Association: gene-small molecule associations by differential expression of gene following small molecule perturbation
Measurement: gene expression by microarray

Increased expression (98):
SLC6A6, OR7E156P, CCDC57, CAT, MAP4, MYH14, KRT81, PML, PDIA2, EDNRA, DLGAP4, ATP9A, STARD13, LILRB3, FGF12, CALD1, PDK4, RHBDF2, PODXL2, FBXL18, GFER, MTSS1, CD6, HDAC7, NCAPH2,
FLOT1, RIMS2, MYLK, GJA4, ALOXE3, SULT2B1, OR10H1, TCN1, CRTC1, INPP5K, PMCHL1, DOCK6, COL1A2, LIMD2, MMP19, PLEK2, SERPINE1, ZNF609, SLCO2A1, BCL2L10, BRS3, PTGDR2, IGFBP3, ZER1, FUT2,
SYDE1, AGAP2, CLEC3B, FBXO2, CACNB3, FKBP8, HIGD2A, EPN1, CRYGC, IGFBP2, EPS8L2, PRSS53, SLC16A6, PLA2G4C, CNTFR, CHRNE, DSCAM, CD79B, PDGFB, CACNB1, ICOSLG, CSRP2, PDE8B, TNFAIP1, BTN3A1,
PCDH9, DOP1B, PTCRA, INO80B, ZMIZ2, MXD4, SLC9A5, EDIL3, DUSP13B, MS4A4A, AHI1, CHRNB2, MSR1, IGLJ3, LEF1, DNAJC28, ADGRG1, SMG7, LEFTY1, SELPLG, WDR25, ACBD4, CNTNAP1

Decreased expression (99):
- ACADS (acyl-CoA dehydrogenase short chain)
- MINDY3 (MINDY lysine 48 deubiquitinase 3)
- ALS2CL (ALS2 C-terminal like)
- XYLT2 (xylosyltransferase 2)
- XDH (xanthine dehydrogenase)
- DDX31 (DEAD-box helicase 31)
- CWF19L1 (CWF19 like cell cycle control factor 1)
- PHACTR1 (phosphatase and actin regulator 1)
- POLL (DNA polymerase lambda)
- LRP3 (LDL receptor related protein 3)
- IFIT1 (interferon induced protein with tetratricopeptide repeats 1)
- TPM3 (tropomyosin 3)
- PAFAH2 (platelet activating factor acetylhydrolase 2)
- KPNA5 (karyopherin subunit alpha 5)
- STRN (striatin)
- ZNF862 (zinc finger protein 862)
- MCTP2 (multiple C2 and transmembrane domain containing 2)
- LRRC20 (leucine rich repeat containing 20)
- ADAMTS1 (ADAM metallopeptidase with thrombospondin type 1 motif 1)
- CDK3 (cyclin dependent kinase 3)
- ARMC6 (armadillo repeat containing 6)
- ANKRD2 (ankyrin repeat domain 2)
- KCTD20 (potassium channel tetramerization domain containing 20)
- EIF5A2 (eukaryotic translation initiation factor 5A2)
- NPFFR1 (neuropeptide FF receptor 1)
- NSD1 (nuclear receptor binding SET domain protein 1)
- H2BC4 (H2B clustered histone 4)
- VPS50 (VPS50 subunit of EARP/GARPII complex)
- SPATA20 (spermatogenesis associated 20)
- PPP1R13B (protein phosphatase 1 regulatory subunit 13B)
- PECR (peroxisomal trans-2-enoyl-CoA reductase)
- TRAF6 (TNF receptor associated factor 6)
- SENP7 (SUMO specific peptidase 7)
- ATP8B2 (ATPase phospholipid transporting 8B2)
- SMPD2 (sphingomyelin phosphodiesterase 2)
- ZW10 (zw10 kinetochore protein)
- ARRB1 (arrestin beta 1)
- BTF3P12 (basic transcription factor 3 pseudogene 12)
- ZNF10 (zinc finger protein 10)
- TWSG1 (twisted gastrulation BMP signaling modulator 1)
- HLA-J (major histocompatibility complex, class I, J (pseudogene))
- GATC (glutamyl-tRNA amidotransferase subunit C)
- PRSS12 (serine protease 12)
- ERN2 (endoplasmic reticulum to nucleus signaling 2)
- SLC22A14 (solute carrier family 22 member 14)
- TIMP2 (TIMP metallopeptidase inhibitor 2)
- NINJ2 (ninjurin 2)
- ZNF32 (zinc finger protein 32)
- PMFBP1 (polyamine modulated factor 1 binding protein 1)
- ZNF280D (zinc finger protein 280D)
- RNASEL (ribonuclease L)
- LIG4 (DNA ligase 4)
- AP1B1 (adaptor related protein complex 1 subunit beta 1)
- NOCT (nocturnin)
- OR7E47P (olfactory receptor family 7 subfamily E member 47 pseudogene)
- EXOSC1 (exosome component 1)
- WNT16 (Wnt family member 16)
- RHOB (ras homolog family member B)
- NIPAL2 (NIPA like domain containing 2)
- RHBDF1 (rhomboid 5 homolog 1)
- YY2 (YY2 transcription factor)
- MAP3K2 (mitogen-activated protein kinase kinase kinase 2)
- SP1 (Sp1 transcription factor)
- INA (internexin neuronal intermediate filament protein alpha)
- LOC390998
- SALL2 (spalt like transcription factor 2)
- CDKN2D (cyclin dependent kinase inhibitor 2D)
- CAND2 (cullin associated and neddylation dissociated 2 (putative))
- PWAR5 (Prader Willi/Angelman region RNA 5)
- EXOC5 (exocyst complex component 5)
- PLEKHM2 (pleckstrin homology and RUN domain containing M2)
- MPDU1 (mannose-P-dolichol utilization defect 1)
- CRISPLD2 (cysteine rich secretory protein LCCL domain containing 2)
- RAB13 (RAB13, member RAS oncogene family)
- ZNF552 (zinc finger protein 552)
- SCG5 (secretogranin V)
- RNF146 (ring finger protein 146)
- STAT5A (signal transducer and activator of transcription 5A)
- C1RL (complement C1r subcomponent like)
- GALK1 (galactokinase 1)
- POM121L2 (POM121 transmembrane nucleoporin like 2)
- ZNF432 (zinc finger protein 432)
- SLC25A10 (solute carrier family 25 member 10)
- ZMAT5 (zinc finger matrin-type 5)
- PAK1 (p21 (RAC1) activated kinase 1)
- NUPR1 (nuclear protein 1, transcriptional regulator)
- BGLAP (bone gamma-carboxyglutamate protein)
- ZNF510 (zinc finger protein 510)
- ZNF134 (zinc finger protein 134)
- PDK1 (pyruvate dehydrogenase kinase 1)
- HAAO (3-hydroxyanthranilate 3,4-dioxygenase)
- ARMC7 (armadillo repeat containing 7)
- GNA13 (G protein subunit alpha 13)
- RAP1GAP2 (RAP1 GTPase activating protein 2)
- GTF2I (general transcription factor IIi)
- STX11 (syntaxin 11)
- ADAM10 (ADAM metallopeptidase domain 10)
- ME3 (malic enzyme 3)
- PLP1 (proteolipid protein 1)
